# Salicylic Acid-223 mg/kg in Corn Oil-Rat-Liver-1d

Organism: Rattus norvegicus
Source: Enrichr library DrugMatrix
Set type: genes differentially expressed in rat or human cells and tissues after a compound
Resource: https://ntp.niehs.nih.gov/drugmatrix/

Up-regulated or higher (325):
Slc2a5, Tubb4b, Serpina10, Bacc1, Abcc6, Cd63, Vtn, Pacc1, Eef1b2, Sdhb, Manf, Fkbp11, Rab11a, Mtarc2, Abcb11, Gstt3, Lamtor2, Stap2, Canx, Inmt, Ddc, Gda, Ivd, Gpm6a, Rpsa,
S1pr2, Aadac, Tmem53, Hsd17b2, Cnn3, Abcb6, Macrod1, Cyp4f6, Rbm10, Herpud1, Hnrnpm, Adprs, Urod, Txn1, Dpys, Abhd14b, Ap2m1, Bpnt1, Sec23b, Mrpl32, Amigo3, Auh, Gys2, Cib1, Glyatl2,
Sds, Srsf11, Mgat2, Cldn3, Slco2b1, Arf5, C2, Phb2, Dus1l, Akt1, Ankrd46, Cyb5a, Atp5f1d, Slc38a3, Atp5f1c, Hspe1, Rdh5, Adh1c, Mrpl28, Mlycd, Dpp4, Smim14, Enpp3, Ldhal1, Slc22a1,
Nptxr, Cops4, Sar1b, Serpina3n, Fcgrt, Gne, Fasn, Nr1h3, Rpl10, Cideb, Nedd8, Ybx3, Sephs2, Emc3, Ceacam1, Reep6, Apcs, Acadl, Mfn2, Cand1, Onecut1, SULT1C1, Puf60, Rbp1, Polr2i,
Gadd45a, Furin, Dynll1, Nme1, Arg1, Yipf5, Pemt, Dusp7, Hspa8, Rnpep, Plcg1, Jade1, Enpep, Cyp3a18, Stat2, Foxa2, Mif, Xylb, Zfp36l1, Txnip, Hpn, Hacl1, Apoe, Tbca, Gckr,
Decr1, Pgls, Ethe1, Btf3, Pmpca, Acaa1b, Sec31a, Aifm1, Acadvl, Hspa5, Snw1, Slc10a1, Ube2b, Akr1a1, Comt, Laptm4b, Gclm, Clu, Ctla2a, Tm9sf1, Pbld1, Cpt1a, Cisd3, Srd5a1, Rnase4,
Sod1, Rab29, Trim27, Cfi, Med25, Haao, Sult2a1, Tmt1a, Rbis, Cdo1, Hmgcs1, Smpd1, Acads, Tagln2, Insyn1, Cdv3l1, Fbp1, Hmga2, Perp, Prdx4, Wbp1l, Rab5if, Slpi, Uso1, Pum3,
Ccdc47, Mtarc1, Ptpn21, Diaph1, Rps6, Pgap6, Prodh2, Prdx1, Arl1, Atp6v1c1, Sdc2, Mrps5, P4hb, Dnpep, Hprt1, Cyp7a1, Ssr2, Ehhadh, Tcp1, Mat1a, Tmed7, Ptgr1, Khk, Eif5, Stbd1,
Ubl3, Cyp2e1, Rnf10, Gstp1, Jpt2, Pnp, Cfap20, Fetub, Vegfa, Yrdc, Itga7, Bola1, Arf4, C9, Cyp2c22, Mtx2, Itih3, Wbp2, Rps20, Sult1a1, Tmem131l, Cyp2c6, Serp1, Aldh3a2, Fmo1,
Ndufb10, Bsg, Calm3, Glul, Pyroxd2, Ephx2, Psmb3, Tmem134, Pfkfb1, Tmem248, Tgm2, C4bpa, Ndufv2, Rpl39, Tmem176a, Pklr, Rpl6, Alad, Ece1, F10, Fads2, Selenof, Gmppa, Npm1, LOC120102456,
Upb1, Sec11a, Pgam1, Gcgr, Eif4a1, Fth1, Serpini2, Lypla2, Acly, Napa, Pdia4, Manba, CES5, Mgat1, Rps17, Kdelr2, Tnfrsf9, Mxd4, Itih4, Esd, C13h1orf115, Tmem205, Slc37a4, Mgmt, Ugp2,
Dgat2, Fabp7, Gls2, Cstb, Acsl4, Cd302, Amacr, Sparc, Iftap, Pitpnb, C4bpb, Slc25a10, Mst1, Cyp1a2, Eif2s1, RGD1564906, Fah, Cpn1, Creld2, Ywhag, Erp29, Pdk2, Use1, Park7, Grpel1,
Cyp51, Trappc1, Fmo5, Pgcka1, Adss2, Trappc13, Erlin1, LOC679725, Akr1c14, Ccl6, Tst, Srm, Mgst1, Serpina3m, Bri3, Arhgef7, Stat3, Cope, Ncln, UGT1A6, Cavin3, Slc27a2, Nomo1, Gnb1, Pcbp1

Down-regulated or lower (275):
Acaa2, C1qb, Ang, Fbxo9, Tob2, Fahd2a, Cbs, Sccpdh, Churc1, Tm4sf4, Pgrmc1, Tpt1, Lipc, Azgp1, St3gal6, Dstn, Ca3, Pgk1, Acox2, Nop10, Kdelr1, Csad, Clta, Idi1, Dhtkd1,
Eef2, Enc1, Papss2, Tmem50a, Lactb2, Chpt1, Rrp7a, Pkdcc, Clk4, Tram1, Plg, Rpl29, Tmlhe, Hsd17b10, Cd74, Ybx1, Prkar2a, Tsku, Hrg, Anpep, Smad5, Apoa1, Fads1, Timm8a1, Mtch2,
Cth, Gamt, Akr1d1, Tat, Isca2, Kctd6, Sert1, Txndc15, Icam1, Aif1, Rcbtb2, Clpx, Nrep, Popdc2, Sc5d, Apoa2, Psmg1, Chkb, Npc2, Hibadh, Avpr1a, RGD1561181, Hmgcr, Sub1, Lamp2,
Insig2, LOC685548, Ninj1, C1qbp, Ndufb8, Ndufb7, Adipor2, Hao2, Etfb, Ftcd, Psmb4, Znrf1, Chka, Cpb2, Tyrobp, Cox7b, Mal2, Msmo1, Bzw1, Urgcp, Serpind1, Chd3, Ppp2r5e, Alb, Mrpl27,
Fgb, Acat1, Ldha, Rpl12, Fam162a, RGD1565889, Gc, Uqcrh, Rps10, Cmbl, Atp5mc1, Psma6, Baat, Crym, Cisd1, Apoc1, Chmp5, Pmvk, Mvd, Prph, G6pc1, Vps51, Atp5f1a, Gabarap, Rps3a,
Orm1, Atp5pb, Pgrmc2, Mrpl11, Slc19a2, Rpl23, Pigr, Cycs, Acadm, RGD1565157, LOC120101643, C3, Litaf, Ces1c, Csrp1, Atp5mf, Acsl1, Phlda3, Tent2, Cyp17a1, Arhgef19, Cela1, Ctsh, Gstm1, Gsta3, Tprg1l,
Macroh2a1, Tmem14c, Stard10, Tmem97, Crem, Ahcy, Pck1, Spcs3, Msrb1, Optn, Rps19, Tmbim6, Stac3, Hsbp1, Pdlim1, Pecr, Immt, Ran, Rpl32, H2az2, Rida, Plbd1, Adtrp, Bach1, Pnrc1,
Spp2, Aadat, Slc7a9, Micos10, Zfp36, Dmgdh, Shmt2, Nlgn2, Mrps30, Ibsp, Rrp1, Apoa5, Rpl35a, Mrpl17, Gjb1, Bkgd, Pts, Serpina3c, Vmp1, Glod5, Mfsd2a, Nherf1, Nme2, Tars1, Gsr,
Depp1, Tbce, Jtb, Srsf5, Ebp, Bmal1, Notch2, Ugt2b15, As3mt, Lypla1, Gck, Ndfip1, Sigmar1, Ppp1r3c, Psme1, Osbpl9, Nptn, Ptgis, Timm13, Amfr, Nr1h4, Hsd3b7, Tmem256, Gk, Stt3b,
LOC302085, Psmd13, Copz2, Stradb, Pah, Psmc4, Tmed9, Pdia5, Hmox1, Psmc1, Kynu, Fcna, Mrpl18, Fabp1, Map2k5, Id2, Ak3, Ltap1, Btg2, Agxt2, Selenop, Serf2, Pttg1ip, Hebp1, Tacr1,
Nit2, Gbe1, Acsl3, Slc25a20, Aox1, Pfdn5, Nr0b2, Pon1, Ndufa3, Osgin1, Nsdhl, Fam120a, Mtm1, Gsta2, Mrps35, G0s2, Fdft1, Crot, Luc7l2, Agpat2, Shfl, Papolb, Htra1, Sult1e1
